Gene list: BRD-A15079084_phorbol-12-myristate-13-acetate (PMA)_HT29_24.0_h_10.0_um
Species: Homo sapiens
Database: Harmonizome dataset LINCS L1000 CMAP Signatures of Differentially Expressed Genes for Small Molecules
Set type: small molecule perturbation
Association: gene-small molecule associations by differential expression of gene following small molecule perturbation
Measurement: gene expression by L1000 assay

Increased expression (117):
ALDH2 OAS2 CCNG2 CLDN3 IFI6 RGCC TRIM2 DUSP5 WDTC1 GCNT3 SGK1 RHOQ AZGP1 SLC7A11 CHN2 WDR45 TRIB3 AGR2 GNB5 POLD4 RTN2 LRP10 ALDH3A1 ABLIM1 GLRX
CD59 MVP ORAI3 SAT1 GLS TRIB1 OSBPL10 MYO1E SMAD3 SFRP1 IRF7 TSPAN1 CD24 SLC2A6 VEGFA IFIT1 PRSS23 PSAP AKR1C1 MUC4 ISG15 TSKU BTG1 CD9 EPAS1
ANXA4 VAT1 NUCB2 TUBB2A DDR1 MSMB INAVA IFIH1 GULP1 RABAC1 ALDH1A1 FGF9 NEU1 DNAJB2 IRF9 SEL1L3 HLA-F HLA-B ISG20 LAMA3 VGLL4 OAS1 DNAJB9 GSTA4 SLC67A1
CST1 YPEL5 HLA-E CHGB SLC6A8 RRAGC HPGD IGF2R TGM2 KCNK1 SOX4 RAP1GAP HLA-G EDEM1 RNASE1 MUC5B PLPP2 SFXN3 BIK IRS2 AHNAK2 1060P11.3 TNFSF10 AKR1C2 CDK19
DDIT4 ATP6V1D BACE2 WIPI1 HMOX1 IFI27 AMDHD2 TPP1 OAS3 PSMB8 OPTN AKR1B10 HERPUD1 MX1 ASPH NUPR1 TSPAN8

Decreased expression (71):
PNN, TAGLN, CENPA, PNO1, DDX21, CDK1, MT1M, AURKA, CCNA2, DIMT1, DDX10, SHQ1, DLGAP5, PRKACB, KIF15, KPNA2, CDKN3, PKN2, SF1, CPE, EFEMP1, LOXL1, NUP93, CHEK2, PRIM1,
PRKD3, GUCY1A1, TRA2B, UBE2C, MAGEA3, NUTF2, PLK1, NUP85, PPAT, TFAM, PTX3, DHRS2, ANP32B, DLEU1, RHOBTB3, MT1F, ITM2A, MAD2L1, KIF14, DDX17, POLR3K, DCN, EIF5A, ADK, H4C3,
RNF138, SESN1, ID1, PBK, GLIPR1, SAXO6, HMGB2, AASDHPPT, ABCE1, PDGFC, PMS1, DLK1, DLC1, PPIF, RPA3, SPDL1, GINS1, NKTR, LSM6, FANCI, GEMIN2
